# BRD-K95655893_VEGF Receptor 3 Kinase Inhibitor, MAZ51_A375_6.0_h_10.0_um

Organism: Homo sapiens
Source: Harmonizome dataset LINCS L1000 CMAP Signatures of Differentially Expressed Genes for Small Molecules
Set type: small molecule perturbation
Association: gene-small molecule associations by differential expression of gene following small molecule perturbation
Measurement: gene expression by L1000 assay

Increased expression (29):
SCGB2A2, HOOK2, ODC1, SLC39A6, COCH, CSRP2, CA12, XIST, ADGRG2, HSPA1A, TIPARP, STC2, FRY, RGS5, VWF, PIK3C2B, CD36, PRDX2, TPBG, PHLDA1, NETO2, STEAP1, CHI3L1, FBL, GAB2,
TFPI2, COXFA4L2, PAK1, ALG8

Decreased expression (43):
- 1060P11.3
- ATP6V1D (ATPase H+ transporting V1 subunit D)
- CCNE2 (cyclin E2)
- CD1B (CD1b molecule)
- CEACAM5 (CEA cell adhesion molecule 5)
- CHGB (chromogranin B)
- CTSB (cathepsin B)
- CTSS (cathepsin S)
- CYP2A6 (cytochrome P450 family 2 subfamily A member 6)
- CYTL1 (cytokine like 1)
- FN1 (fibronectin 1)
- FOLR1 (folate receptor alpha)
- HEPH (hephaestin)
- HIGD1A (HIG1 hypoxia inducible domain family member 1A)
- HOPX (HOP homeobox)
- HPRT1 (hypoxanthine phosphoribosyltransferase 1)
- IGL (immunoglobulin lambda locus)
- INHBA (inhibin subunit beta A)
- LUM (lumican)
- MAGEA3 (MAGE family member A3)
- MCM6 (minichromosome maintenance complex component 6)
- MFAP5 (microfibril associated protein 5)
- MICAL2 (microtubule associated monooxygenase, calponin and LIM domain containing 2)
- MUC5B (mucin 5B, oligomeric mucus/gel-forming)
- NNMT (nicotinamide N-methyltransferase)
- OAT (ornithine aminotransferase)
- PCK1 (phosphoenolpyruvate carboxykinase 1)
- PCK2 (phosphoenolpyruvate carboxykinase 2, mitochondrial)
- PDGFRA (platelet derived growth factor receptor alpha)
- PDLIM3 (PDZ and LIM domain 3)
- PRDX3 (peroxiredoxin 3)
- PRPS2 (phosphoribosyl pyrophosphate synthetase 2)
- PSD3 (pleckstrin and Sec7 domain containing 3)
- PSPH (phosphoserine phosphatase)
- RFTN1 (raftlin, lipid raft linker 1)
- S100P (S100 calcium binding protein P)
- SAT1 (spermidine/spermine N1-acetyltransferase 1)
- SLC26A2 (solute carrier family 26 member 2)
- SNAP25 (synaptosome associated protein 25)
- SULF1 (sulfatase 1)
- TCTA (T cell leukemia translocation altered)
- TRD (T cell receptor delta locus)
- TRDV3 (T cell receptor delta variable 3)
